Organism: Homo sapiens
Source: Harmonizome dataset NIBR DRUG-seq U2OS MoA Box Gene Expression Profiles
Set type: drug perturbation
Association: gene-drug perturbation associations by differential expression of gene following drug perturbation
Measurement: gene expression by RNA-seq

Increased expression (44):
- TMSB10 (thymosin beta 10)
- GAPDH (glyceraldehyde-3-phosphate dehydrogenase)
- PPIH (peptidylprolyl isomerase H)
- RPS18 (ribosomal protein S18)
- OAZ1 (ornithine decarboxylase antizyme 1)
- RPS16 (ribosomal protein S16)
- FKBP1A (FKBP prolyl isomerase 1A)
- RPS2 (ribosomal protein S2)
- TKTL1 (transketolase like 1)
- ERVW-1 (endogenous retrovirus group W member 1, envelope)
- MYL2 (myosin light chain 2)
- NEURL3 (neuralized E3 ubiquitin protein ligase 3)
- GSTP1 (glutathione S-transferase pi 1)
- ZNF90 (zinc finger protein 90)
- RPL18A (ribosomal protein L18a)
- UBC (ubiquitin C)
- MYL9 (myosin light chain 9)
- CDC20 (cell division cycle 20)
- RPS11 (ribosomal protein S11)
- MRPL52 (mitochondrial ribosomal protein L52)
- VPS4A (vacuolar protein sorting 4 homolog A)
- RPS7 (ribosomal protein S7)
- RPL36A-HNRNPH2 (RPL36A-HNRNPH2 readthrough)
- ADRM1 (ADRM1 26S proteasome ubiquitin receptor)
- RPL37A (ribosomal protein L37a)
- RPS5 (ribosomal protein S5)
- TERT (telomerase reverse transcriptase)
- ATP5ME (ATP synthase membrane subunit e)
- IL23A (interleukin 23 subunit alpha)
- CSNK2B (casein kinase 2 beta)
- CANT1 (calcium activated nucleotidase 1)
- TRAP1 (TNF receptor associated protein 1)
- NDUFA11 (NADH:ubiquinone oxidoreductase subunit A11)
- TLCD1 (TLC domain containing 1)
- RPS15 (ribosomal protein S15)
- MRPS21 (mitochondrial ribosomal protein S21)
- S100A6 (S100 calcium binding protein A6)
- GOLGA7B (golgin A7 family member B)
- SRMS (src-related kinase lacking C-terminal regulatory tyrosine and N-terminal myristylation sites)
- RNF39 (ring finger protein 39)
- GINS2 (GINS complex subunit 2)
- MYL6 (myosin light chain 6)
- HBA1 (hemoglobin subunit alpha 1)
- NUP93 (nucleoporin 93)

Decreased expression (14):
NME1-NME2, YBX1, CNOT2, UBL4A, GPSM2, CLPTM1L, PGK1, JPT1, TSEN34, ANAPC11, BRD8, SLC25A16, COPS7A, ACTG1

Gene set: AA-18-GQ83_0.1uM
Dose=0.1uM, N-[5-(dimethylamino)pentyl]-5-thiophen-2-yl-1,2-oxazole-3-carboxamide (Novartis, 24859443)
Link: https://pubchem.ncbi.nlm.nih.gov/compound/24859443
